Organism: Homo sapiens
Source: Enrichr library LINCS L1000 Chem Pert Consensus Sigs
Set type: genes differentially expressed after treatment with a drug or compound
Resource: https://maayanlab.cloud/sigcom-lincs/#/Download

Up-regulated or higher (237):
ABL1, ACAA2, ACTA2, ADAM12, ADAMTS5, ADCY1, ADD3, ADGRE5, ADO, AMIGO2, ANO1, APLP1, APLP2, APOBEC3B, AREG, ARHGEF2, ARL6IP1, ASAP2, ASNS, ASPM, ASPN, ASS1, ATF3, ATF4, ATF5,
ATMIN, ATP5MC2, AURKB, BCAT1, BGN, C2CD5, CA2, CADM1, CAMK2B, CBS, CBX5, CCNB1, CCNF, CD99, CDC20, CDC42BPA, CDCA8, CDK1, CDK5R1, CDKN1B, CDKN2A, CDKN2C, CDKN3, CDT1, CEBPB,
CEBPG, CENPF, CHAC1, CHI3L1, CHN1, CLIP2, COL10A1, COL11A1, COL3A1, COL5A1, COL5A2, COL8A2, COMP, CPE, CPT1A, CREBBP, CRIP1, CTH, CTSK, DACT1, DDB2, DDIT3, DDIT4, DEK, DGKZ,
DUSP8, ECT2, EEF1A2, EEIG1, EGR1, EGR2, EIF2S2, EIF2S3, EIF4EBP1, ELF4, ENPP1, EPYC, ESPL1, FKBP11, FOXM1, FRZB, GAS1, GCH1, GDF15, GGH, GOLGA8H, GPX7, GRB10, GREM1, GTPBP2,
GTSE1, HACD2, HAT1, HEPH, HERPUD1, HILPDA, HMMR, HSD17B2, HSPA13, HSPB7, IER2, IER5, IFRD1, INHBE, ISYNA1, ITGAV, ITPKB, KCNE4, KDM3A, KEAP1, KIF18B, KIF20A, KIF4A, KLF10, KPNA2,
LARP6, LMO2, LOX, LOXL2, LRRC15, LY75, MAPK6, MAST2, MDK, MELK, MEX3C, MFAP3L, MFAP5, MICAL2, MKNK2, MMP11, MMP12, MMP9, MSX1, MT1F, MTHFD2, MXRA8, MYBL1, MYO1D, NDC80,
NEMP1, NOTCH3, NPIPA1, NPTX2, NRBF2, NSD2, NUPR1, NUSAP1, OLFM1, OLFML2A, OLFML2B, PARP2, PBK, PCK2, PDE10A, PDLIM5, PER2, PHGDH, PKD1, PLCXD1, PLK1, PLOD2, PLXNB2, POSTN, PRC1,
PROM1, PSAT1, PTTG1, PURA, RAP1GAP2, RCAN1, RMND5A, RNASEH2A, RNF6, ROCK2, RSL24D1, SATB2, SCG5, SEL1L, SESN1, SEZ6L2, SHMT2, SIRT1, SLC1A5, SLC25A15, SLC25A6, SLC30A1, SLC35G2, SLC38A1, SLC38A2,
SLC39A14, SLC3A2, SLC7A1, SLC7A11, SLC7A5, SMAD1, SPRED2, STC2, SUV39H1, TFF3, TGIF1, THY1, TMEM204, TMEM50A, TNFAIP6, TOB1, TOP2A, TPBG, TPX2, TRAPPC2, TRIB3, TROAP, TSC22D3, TUBB2B, TWIST1,
UBA1, UBE2C, UBE2S, USP1, VEGFA, WEE1, XBP1, XPOT, XYLT1, ZBTB10, ZCCHC8, ZNF217

Down-regulated or lower (248):
CD9, SFTPB, KRT13, SVIL, LPXN, PAGE4, GPX3, TCN1, CAVIN2, RIN2, TGFA, BLCAP, HSPB8, KCNJ15, IFITM3, UPK1B, INSIG1, COL4A3, C1QB, ALDH1A3, C3, UBE2L6, GLUL, OLFM4, LPAR6,
PALMD, CFI, ANGPT1, CXCL13, HMGCS1, AKR1C2, HS3ST1, RIPK4, CYB5R1, KAZN, KRT6A, NDNF, CYB5A, LCN2, LAMTOR5, LGALS3BP, CSTA, GALNT14, VAT1, DHCR24, KRT15, HLA-DQA1, IL6ST, MLPH, VSNL1,
MVP, RBPMS, POLR2L, ARHGAP29, LGR4, DAPK1, GSTA1, SQLE, ACO1, ALOX5AP, IL33, TM7SF2, WWTR1, SFTPD, NPR1, PREPL, CLU, AKR1B1, CETN2, PLAAT4, SP110, MAOA, KLK2, KLK3, GALE,
DUOX1, CD59, MSRB1, CCL2, AAMDC, SERPINB7, AKAP12, DHRS9, SETBP1, NREP, CDH6, AKR1C1, GM2A, AQP3, HACD3, CES1, HPGD, ME1, SPRR1B, CASP10, MGST2, SCNN1A, CCDC86, LTF, FOSL2,
AOX1, ECD, STOM, MAOB, CFD, TM4SF1, SLC44A4, ST3GAL5, IFITM1, CFB, WWC1, IFITM2, SCAMP1, FGFBP1, FMO2, SOAT1, CRYBG1, SLPI, SERPINB2, AR, RETREG1, LPCAT1, YBX3, TARP, FERMT1,
S100A8, CLCA2, FADS2, IGFBP6, AKR1C3, PEX3, STIMATE, AKR1B10, SLCO4C1, ERBB4, TGM2, IDI1, PPL, DACH1, ALOX5, TACSTD2, KRT18, STAT1, SCD5, PERP, IFT57, ALDH3A2, ACSL1, SCGB1A1, SFRP1,
SFTPC, SLC2A3, SPINK5, KRT6B, TFPI, MAGEA6, ACSL3, MAGEA3, KLK11, GLRX, ADAMTS1, ADAM28, GSTA4, MSMB, SOSTDC1, IDH1, CPA3, RASL12, NR2F2, NRP1, CTSC, NSDHL, ADH1B, KDM5D, TCF21,
SLC34A2, VAMP8, CLEC2B, ALDH3A1, ALDH1A1, CDS1, FGF13, WFDC2, PLA2G2A, AP1S1, TMEM100, DHCR7, PCYOX1, TNFSF10, PGGHG, C7, AGTR1, RPS4Y1, DCBLD2, SPON1, SLC27A2, LAPTM4B, TRIM16, ANOS1, FHOD3,
PSME4, SLC15A2, CAV2, WLS, CHRDL1, MAL, RAB38, TGFBR2, RARRES1, NFATC3, PCNA, CYP4B1, FLRT3, SFTPA2, PGD, SERPINE2, CEACAM6, S100A11, GTPBP8, MS4A3, SC5D, HGF, RDH11, ARHGDIB, CP,
ENC1, SERPINB1, MSMO1, ERG28, NR2F1, EIF1AY, FADS1, CAV1, UTRN, IFI16, S100A9, SCEL, CTSH, MYOF, TSPAN1, PGC, LSS, FDFT1, BPIFA1, MPZL2, FCER1A, DES, STAR

Set: CX-4945
